Organism: Homo sapiens
Source: Enrichr library LINCS L1000 Chem Pert
Set type: genes differentially expressed after treatment with a drug or compound
Resource: https://clue.io/

Up-regulated or higher (62):
ITGA5 ARID4B WASHC3 RREB1 CALU CENPN ADH5 CLOCK NUP214 ATP5F1D IL16 GUCY1B1 CA14 PAGR1 GTF2H2B LPGAT1 NCR1 MLNR EMX1 MBNL1 LAMB4 APOOL GUCY1B2 CDC14B MARS1
AMDHD2 ASRGL1 AGO2 SMNDC1 HNRNPH2 AASS TMT1A ABCA1 UBQLN2 SLC26A1 KLF3-AS1 CCKBR ITGA6 CCND2 ACO2 MVB12B JUN APOA1 BBS4 INTS9 SOX11 ASB4 CROCC ITGA2B KLHL22
ADCY2 C2CD5 ETV2 L1CAM SLC27A3 OPRM1 JPT2 NR0B2 SMARCA4 ARHGEF3 GRN AKAP13

Down-regulated or lower (33):
- ACKR4 (atypical chemokine receptor 4)
- ADRB3 (adrenoceptor beta 3)
- AGPAT2 (1-acylglycerol-3-phosphate O-acyltransferase 2)
- AP1S1 (adaptor related protein complex 1 subunit sigma 1)
- APBB2 (amyloid beta precursor protein binding family B member 2)
- ARG2 (arginase 2)
- ARL4C (ARF like GTPase 4C)
- CCL5 (C-C motif chemokine ligand 5)
- CFAP410 (cilia and flagella associated protein 410)
- CHRNG (cholinergic receptor nicotinic gamma subunit)
- CIB2 (calcium and integrin binding family member 2)
- CTNNA1 (catenin alpha 1)
- DAXX (death domain associated protein)
- DHDDS (dehydrodolichyl diphosphate synthase subunit)
- DHRS2 (dehydrogenase/reductase 2)
- DICER1 (dicer 1, ribonuclease III)
- DTNA (dystrobrevin alpha)
- ERBB2 (erb-b2 receptor tyrosine kinase 2)
- GLP1R (glucagon like peptide 1 receptor)
- HAVCR1 (hepatitis A virus cellular receptor 1)
- HSPH1 (heat shock protein family H (Hsp110) member 1)
- IDS (iduronate 2-sulfatase)
- IFNA14 (interferon alpha 14)
- IGHM (immunoglobulin heavy constant mu)
- ITIH4 (inter-alpha-trypsin inhibitor heavy chain 4)
- KIF18B (kinesin family member 18B)
- LHX1 (LIM homeobox 1)
- MSX1 (msh homeobox 1)
- NPRL2 (NPR2 like, GATOR1 complex subunit)
- PKLR (pyruvate kinase L/R)
- TRAM2 (translocation associated membrane protein 2)
- WNT6 (Wnt family member 6)
- ZNF586 (zinc finger protein 586)

Gene list: CPC006 RMUGS 6H-salermide-120.0
